Gene list: BRD-K63828191_Raloxifene hydrochloride_MCF7_24.0_h_10.0_um
Species: Homo sapiens
Database: Harmonizome dataset LINCS L1000 CMAP Signatures of Differentially Expressed Genes for Small Molecules
Set type: small molecule perturbation
Association: gene-small molecule associations by differential expression of gene following small molecule perturbation
Measurement: gene expression by L1000 assay

Increased expression (52):
1060P11.3, ACKR3, AKR1B10, APOD, ATP1B1, BLNK, BTG2, CCL20, CCNG2, CD9, CLDN3, DDIT4, ENSA, ERBB2, FADS2, GBP2, H2AC6, H2BC5, HES1, ITM2C, JUP, KCTD12, KRT20, LXN, MATN2,
MINDY1, MMP12, MMP7, NEDD9, OLFM4, OPTN, PIK3IP1, PIK3R3, PLIN2, PTP4A3, RAP1GAP, RARRES1, SAT1, SELENOP, SLC12A2, SLC2A6, SLC35F2, SMAD3, SOX9, SPINK1, STON1, TFAP2A, TNFSF10, TPD52, TSC22D3,
VTCN1, YPEL5

Decreased expression (60):
ASF1B, ATAD2, AURKA, BIRC5, BRCA1, CCNA2, CDC25A, CDC45, CDC6, CDK1, CENPN, CENPU, CFAP20, CIT, CKS2, CXCL12, DEFB1, DLK1, DTL, EXO1, FABP5, FEN1, FOXM1, GINS2, HMGB2,
HOXC6, IGHM, KIF14, KIF15, KIF18B, KIF2C, MCM10, MCM5, MSLN, MT1E, ORC6, PAICS, PBK, PDZK1, PLK1, PLS3, POLE2, PPIF, PRIM1, PRSS23, PTTG1, RAB31, RBBP8, RNASEH2A, SERPINA1,
SMC2, SPDL1, SRSF7, SUV39H1, TACC3, TFF3, TPX2, UBE2C, UBE2S, UBR7
